Organism: Homo sapiens
Source: Harmonizome dataset CMAP Signatures of Differentially Expressed Genes for Small Molecules
Set type: small molecule perturbation
Association: gene-small molecule associations by differential expression of gene following small molecule perturbation
Measurement: gene expression by microarray

Increased expression (98):
ENTPD1, SLC9A7, RNFT1, KHDRBS1, ERP44, PI15, ITPKA, XRCC4, ONECUT2, UPF3A, FRAS1, GRB10, EMCN, PDE4B, IGFBP5, RPS3A, SLC1A7, JAK3, NPHP1, PLAAT2, GGTLC1, CFLAR, CHRNB3, GNL3L, SPDEF,
RBBP4, BLTP3B, CHI3L2, NR3C1, KLF12, ACSL5, INHBA, PGLYRP4, PER2, ARID4B, VAMP5, SLN, OSMR, WHRN, GSK3A, NXPH4, PRDM14, HDAC11, NTF3, ANKMY1, UGT2B28, COL6A2, TAPBP, LMNA, HOXB5,
C22orf46P, INO80D, CAMK2B, MYH8, CIDEB, FGL1, KDR, PRSS53, ARHGAP44, MAGEB4, OR12D2, CEACAM4, SPINK5, SNCG, ZNF652, PROX1, CXCR2, N4BP3, SLC16A4, CD4, MED31, ASTN1, PPFIBP2, TGFB2, CRTC1,
SLC24A1, RGS2, SLC34A2, ABCB9, FLRT2, SLCO2B1, COX6A2, GUCY1A2, CDKN2A, CDON, ZNF804A, B3GNT4, MEF2D, RPS4Y1, DNAJC16, TBC1D2, NAB1, COL1A1, MUC13, OTOR, LPCAT4, STEAP1, SCAND2P

Decreased expression (99):
ABHD14A, ABLIM3, ACADS, ALDH3B1, APBB3, APOLD1, ARID3B, ASPHD1, BCORL1, BPHL, CAMK1, CAPN5, CBX8, CCDC85C, CFAP44, CHKB, CISH, CLN6, COL9A2, DDX43, DVL1, EMSY, ENO2, ENTPD7, ERCC5,
FAAH, FAM30A, FBXL2, FOXRED2, FUT1, GEMIN8, GLCE, GLS2, GSTA4, GSTM2, HERPUD1, IFI35, IMPDH1, INPP5B, IRAK4, ITPKB, KDM7A, KIZ, KREMEN2, LMNB1, LYL1, LZTFL1, MAST3, MBNL3, METTL16,
MFAP2, MNX1, MPI, MUTYH, NOL10, NOL6, OAS3, OLFML3, OSGIN1, PANK4, PARG, PC, PCOLCE2, PDK1, PHC1, PIK3R2, PILRB, PLCXD1, PLEKHA2, PLEKHA6, PODXL2, POMT2, PRPH, RBM42, ROM1,
SCAMP5, SIX1, SLC35C1, SLC38A12, SMPD2, SPINK4, ST3GAL5, STAG3L4, STX5, TAF5L, TARP, TCTA, TENT5C, TIMM22, TLE5, TMA16, TMEM242, TRAPPC14, VGF, XRCC3, ZMAT5, ZNF16, ZNF226, ZSCAN2

Gene list: laudanosine-2890
